# Spironolactone

Organism: Homo sapiens
Source: Enrichr library Proteomics Drug Atlas 2023
Set type: proteins whose abundance changes after treatment with a compound
Resource: https://www.nature.com/articles/s41587-022-01539-0

Up-regulated or higher (146):
CCN1 GALNT11 FANCL ZDHHC6 ASTE1 SPICE1 TIMM9 PLCB4 SACK1D PLA2G15 RNFT2 SPC24 UHRF1 PIM3 NR1D2 TTN CEP55 CDC34 CREBZF IER5L TRIM15 SLC1A3 KAZN H3C1 AKNA
GLUL NFIB NES CLNS1A SPC25 SCLT1 LMO7 MRAS CIP2A SH3YL1 ESCO1 ZNF518A PAIP2 ANAPC16 CKS2 ABCC10 ZSWIM7 KNSTRN CCNE2 SLC5A3 EXO1 CENPL RAD9A CD320 PSRC1
CBX5 CCDC66 ZNF480 CEP63 MTM1 ZIC5 IFFO1 GLCCI1 HMMR POMT1 MNX1 TAF9B ARID3A CCDC85C SRR BLOC1S5 CCNB2 DUSP22 CAPN6 ANTXR1 LRRC58 MBNL2 HIVEP1 GEN1 MYO15A
FRMPD3 ENTPD7 ASIC1 ROGDI CENPE TRIB1 SP4 HPSE FAM135A DTD2 ZNF618 HSPA2 LTN1 CTNNAL1 FXR1 WSB2 ZUP1 RCOR2 PRR11 SFT2D3 HOMEZ KIAA0825 MMACHC DENND3 CCDC57
B2M ARHGEF10L UQCRH PROSER3 TTLL5 ADGRG6 LRRFIP1 ZNHIT6 RPL26 FBXL8 GTF3C6 WEE1 DKK1 MADD ZNF536 ETS2 HMCES ELF4 MTBP ENDOG TMEM131L TEN1 LRFN1 PRR36 COA5
CDKN3 AGPAT1 KPTN ASPM DOCK10 ZNF76 TRIM44 TPM2 RHBDD2 PPT1 LRRC45 PLAUR KIAA1586 CDC25C PRXL2C GPANK1 ICE1 DLGAP5 FZD7 SLC6A6 ZBTB9

Down-regulated or lower (144):
ACTBL2, ADCY6, ADGRG1, ADGRV1, APOBEC3G, APOE, AREG, ATP7B, AZGP1, AZI2, BBS10, BBS4, BORCS5, CCNH, CCPG1, CD63, CDA, CDK7, CDKN1B, CELSR2, CERS4, CLDN3, CLN3, COL14A1, CST6,
CYP1A1, DCAF5, DCBLD1, DHRS11, DNAH14, DSE, DUSP4, DXO, ELL3, ERCC2, ERCC3, ERRFI1, F13A1, FBRSL1, FBXW2, FGFBP1, FGFR4, FHIT, FSD1L, FSIP2, FTH1, GDF15, GJB3, GTF2H1, GTF2H2,
GTF2H3, GTF2H4, HDHD3, HERPUD1, HEXIM2, HRH1, IGFBP5, IGSF8, ITFG2, ITGAM, KDELR1, KLC1, KLF3, LAMA3, LAPTM4A, LATS2, LETMD1, LMBRD1, LMO4, LPIN1, LSM10, LSM11, LYRM1, LYSMD3, MGAT4B,
MID1IP1, MNAT1, MRNIP, MT1F, MYBPC1, NADSYN1, NCOA4, NEDD8, NOMO1, ONECUT2, PCBD2, PCYT1A, PCYT1B, PEX16, PIP, PPCDC, PRKD1, PRNP, PTPRF, RFNG, RHOD, RNASET2, RNF13, RNF146, RNF149,
RNF170, RNF19B, S100A14, S100A5, SBSN, SEMA3B, SESN1, SESN2, SLC16A6, SLC17A5, SLC22A23, SLC25A16, SLC30A1, SNRNP27, SNRNP48, SNRPA, SNRPB, SNRPD1, SNRPD3, SREBF1, TAPT1, TAX1BP1, TECPR1, TFAP2E, TM7SF3,
TMEM41B, TRAIP, TRAM2, TRIM62, TSPAN3, TSPAN9, TVP23C, TYMP, UBE2G2, VTN, ZBTB25, ZBTB3, ZBTB38, ZCCHC10, ZNF264, ZNF414, ZNF451, ZNF525, ZNF623
